BRD-K70914287_-666_MCF7_24.0_h_10.0_um
Homo sapiens, Harmonizome dataset LINCS L1000 CMAP Signatures of Differentially Expressed Genes for Small Molecules

Set type: small molecule perturbation
Association: gene-small molecule associations by differential expression of gene following small molecule perturbation
Measurement: gene expression by L1000 assay

Increased expression (29):
- 1060P11.3
- ALDH2 (aldehyde dehydrogenase 2 family member)
- AREG (amphiregulin)
- CCNG2 (cyclin G2)
- CD46 (CD46 molecule)
- CD9 (CD9 molecule)
- CDKN1A (cyclin dependent kinase inhibitor 1A)
- CST1 (cystatin SN)
- CYP51A1 (cytochrome P450 family 51 subfamily A member 1)
- DDIT4 (DNA damage inducible transcript 4)
- DHCR24 (24-dehydrocholesterol reductase)
- DUSP4 (dual specificity phosphatase 4)
- FDPS (farnesyl diphosphate synthase)
- GRN (granulin precursor)
- HMGB3 (high mobility group box 3)
- HMGCS1 (3-hydroxy-3-methylglutaryl-CoA synthase 1)
- IDI1 (isopentenyl-diphosphate delta isomerase 1)
- IFI27 (interferon alpha inducible protein 27)
- LDLR (low density lipoprotein receptor)
- MSMO1 (methylsterol monooxygenase 1)
- PDZK1IP1 (PDZK1 interacting protein 1)
- PLK2 (polo like kinase 2)
- SC5D (sterol-C5-desaturase)
- SCD (stearoyl-CoA desaturase)
- SLC2A6 (solute carrier family 2 member 6)
- SQLE (squalene epoxidase)
- TARP (TCR gamma alternate reading frame protein)
- TXNIP (thioredoxin interacting protein)
- YPEL5 (yippee like 5)

Decreased expression (20):
DLK1, AFP, C3, ANP32E, AKR1C2, CSRP2, COCH, EED, POSTN, MTDH, PRKCD, AKR1C1, NQO1, GABPB1, CHMP4A, MT1F, EIF1AX, IFRD2, COL2A1, KIF14
